Organism: Homo sapiens
Source: Enrichr library LINCS L1000 Chem Pert
Set type: genes differentially expressed after treatment with a drug or compound
Resource: https://clue.io/

Up-regulated or higher (63):
ESR1, DCAF11, XRCC4, CDK1, HESX1, CAPN1, DTL, AGRN, AGTPBP1, NR4A3, ZSCAN32, SRSF11, RPL39L, EDNRA, ITGB6, FMO5, DSG2, NRP1, DTNA, PTGES, CST6, ADAR, HAVCR1, CTRB2, ERG28,
ARL2BP, BATF, AHCYL2, NPHP4, PVR, IL17RC, CEP164, NPM1, CDS2, KIF18B, PPP1R17, CELF3, CRK, MSH6, ATP6V1F, HNRNPA3, NR0B2, ICAM3, COPS8, BLOC1S1, CACYBP, C6orf62, PAK4, ATIC, ARFRP1,
TP53BP1, B9D2, CDC45, ARF6, ST7, ETF1, PDHX, NOL3, PRLH, ITGB5, LYRM1, ERBB3, CASP6

Down-regulated or lower (50):
ADAMTS7, ADCY2, AMZ2, ANPEP, AP3D1, APOC4, APOOL, ASF1A, ASGR2, ASRGL1, ASS1, BAD, BRCA2, BRD3OS, CCL5, CDC14B, DFFB, DIAPH2-AS1, EID1, EIF3M, EIF4EBP1, ENPP1, EPS8L2, ERAL1, FAM149B1,
GRID2, HDGFL3, HGD, HOOK1, IFNA2, ITGB3, LSR, MAP2K5, MYL9, NR2F6, PMPCA, PNLIPRP2, PPP1R14B, RARB, RBM15B, RPA1, RREB1, RRP8, SNCA, ST3GAL6, STIMATE, STXBP2, THAP11, TIMM17B, URI1

Set: CPC016 ASC 24H-wortmannin-10.0
